CPC007 HCC515 6H-wortmannin-10.0
Homo sapiens, Enrichr library LINCS L1000 Chem Pert

Set type: genes differentially expressed after treatment with a drug or compound
Resource: https://clue.io/

Up-regulated or higher (64):
- MCTP1 (multiple C2 and transmembrane domain containing 1)
- MLLT11 (MLLT11 transcription factor 7 cofactor)
- ANKRD12 (ankyrin repeat domain 12)
- EP300 (EP300 lysine acetyltransferase)
- SYK (spleen associated tyrosine kinase)
- BTF3P11 (basic transcription factor 3 pseudogene 11)
- ELP4 (elongator acetyltransferase complex subunit 4)
- ATP6V0E1 (ATPase H+ transporting V0 subunit e1)
- KRTAP9-9 (keratin associated protein 9-9)
- RAP1GAP (RAP1 GTPase activating protein)
- IDE (insulin degrading enzyme)
- EPB41L3 (erythrocyte membrane protein band 4.1 like 3)
- NQO2 (N-ribosyldihydronicotinamide:quinone dehydrogenase 2)
- CDK10 (cyclin dependent kinase 10)
- FPGS (folylpolyglutamate synthase)
- GLRX (glutaredoxin)
- SOX4 (SRY-box transcription factor 4)
- KANSL1L (KAT8 regulatory NSL complex subunit 1 like)
- MROH9 (maestro heat like repeat family member 9)
- TAPBPL (TAP binding protein like)
- CD81 (CD81 molecule)
- BNC2 (basonuclin zinc finger protein 2)
- AGO2 (argonaute RISC catalytic component 2)
- CALD1 (caldesmon 1)
- CLEC4A (C-type lectin domain family 4 member A)
- CYP4B1 (cytochrome P450 family 4 subfamily B member 1)
- ARHGAP28 (Rho GTPase activating protein 28)
- C2orf68 (chromosome 2 open reading frame 68)
- PRCP (prolylcarboxypeptidase)
- PPP2R5B (protein phosphatase 2 regulatory subunit B'beta)
- FZD2 (frizzled class receptor 2)
- FRS2 (fibroblast growth factor receptor substrate 2)
- HIGD1B (HIG1 hypoxia inducible domain family member 1B)
- KXD1 (KxDL motif containing 1)
- ITFG1 (integrin alpha FG-GAP repeat containing 1)
- GNL3L (G protein nucleolar 3 like)
- CCL5 (C-C motif chemokine ligand 5)
- TRIM13 (tripartite motif containing 13)
- ATXN10 (ataxin 10)
- CAPN10 (calpain 10)
- GREM2 (gremlin 2, DAN family BMP antagonist)
- CREB1 (cAMP responsive element binding protein 1)
- URI1 (URI1 prefoldin like chaperone)
- CCT8 (chaperonin containing TCP1 subunit 8)
- ELOC (elongin C)
- ALDH18A1 (aldehyde dehydrogenase 18 family member A1)
- CCNC (cyclin C)
- CBLL1 (Cbl proto-oncogene like 1)
- CCDC85B (coiled-coil domain containing 85B)
- CCKBR (cholecystokinin B receptor)
- PPP1R17 (protein phosphatase 1 regulatory subunit 17)
- PTK2B (protein tyrosine kinase 2 beta)
- GTF2H2B (general transcription factor IIH subunit 2B (pseudogene))
- CCDC59 (coiled-coil domain containing 59)
- CELF2 (CUGBP Elav-like family member 2)
- CRBN (cereblon)
- ARID1A (AT-rich interaction domain 1A)
- C11orf71 (chromosome 11 open reading frame 71)
- EDA (ectodysplasin A)
- CLN3 (CLN3 lysosomal/endosomal transmembrane protein, battenin)
- ELAC2 (elaC ribonuclease Z 2)
- CHML (CHM like Rab escort protein)
- PKP3 (plakophilin 3)
- ECEL1 (endothelin converting enzyme like 1)

Down-regulated or lower (65):
- ACOT9 (acyl-CoA thioesterase 9)
- ADH5 (alcohol dehydrogenase 5 (class III), chi polypeptide)
- ADI1 (acireductone dioxygenase 1)
- AKR1B1 (aldo-keto reductase family 1 member B)
- AOAH (acyloxyacyl hydrolase)
- AP2S1 (adaptor related protein complex 2 subunit sigma 1)
- APOE (apolipoprotein E)
- ARHGAP26 (Rho GTPase activating protein 26)
- ARPC2 (actin related protein 2/3 complex subunit 2)
- ASF1A (anti-silencing function 1A histone chaperone)
- ATP11B (ATPase phospholipid transporting 11B (putative))
- ATP6V0A4 (ATPase H+ transporting V0 subunit a4)
- ATP9B (ATPase phospholipid transporting 9B)
- ATXN1 (ataxin 1)
- AURKA (aurora kinase A)
- B4GALT7 (beta-1,4-galactosyltransferase 7)
- BAHCC1 (BAH domain and coiled-coil containing 1)
- BCL7A (BAF chromatin remodeling complex subunit BCL7A)
- BCLAF1 (BCL2 associated transcription factor 1)
- BEX4 (brain expressed X-linked 4)
- BLMH (bleomycin hydrolase)
- BRD3OS (BRD3 opposite strand)
- C2 (complement C2)
- CALU (calumenin)
- CAPN1 (calpain 1)
- CCPG1 (cell cycle progression 1)
- CDC40 (cell division cycle 40)
- CMPK1 (cytidine/uridine monophosphate kinase 1)
- COPS7A (COP9 signalosome subunit 7A)
- CPNE3 (copine 3)
- CRYZL1 (crystallin zeta like 1)
- CTBP2 (C-terminal binding protein 2)
- DDX19A (DEAD-box helicase 19A)
- DHRS9 (dehydrogenase/reductase 9)
- DKK3 (dickkopf Wnt signaling pathway inhibitor 3)
- EED (embryonic ectoderm development)
- FAM114A2 (family with sequence similarity 114 member A2)
- FAM120A (family with sequence similarity 120 member A)
- FAM234B (family with sequence similarity 234 member B)
- FPR3 (formyl peptide receptor 3)
- GABRA6 (gamma-aminobutyric acid type A receptor subunit alpha6)
- GAPDH (glyceraldehyde-3-phosphate dehydrogenase)
- GHITM (growth hormone inducible transmembrane protein)
- GMDS (GDP-mannose 4,6-dehydratase)
- GOLGA2 (golgin A2)
- HLA-DRA (major histocompatibility complex, class II, DR alpha)
- HNRNPH2 (heterogeneous nuclear ribonucleoprotein H2)
- HTR3A (5-hydroxytryptamine receptor 3A)
- IL16 (interleukin 16)
- ITGA2 (integrin subunit alpha 2)
- ITGBL1 (integrin subunit beta like 1)
- KIF5C (kinesin family member 5C)
- LPGAT1 (lysophosphatidylglycerol acyltransferase 1)
- MARS1 (methionyl-tRNA synthetase 1)
- OR10J1 (olfactory receptor family 10 subfamily J member 1)
- OR7E47P (olfactory receptor family 7 subfamily E member 47 pseudogene)
- PDGFA (platelet derived growth factor subunit A)
- RAB11FIP2 (RAB11 family interacting protein 2)
- RSU1 (Ras suppressor protein 1)
- SCYL3 (SCY1 like pseudokinase 3)
- SH3BP5 (SH3 domain binding protein 5)
- TM4SF1 (transmembrane 4 L six family member 1)
- TRAPPC6A (trafficking protein particle complex subunit 6A)
- URI1 (URI1 prefoldin like chaperone)
- ZKSCAN5 (zinc finger with KRAB and SCAN domains 5)
